Organism: Homo sapiens
Source: CM4AI KOLF21J CRISPRi Gene Perturbation Atlas, Harmonizome

Up-regulated genes (229):
A3GALT2, ABCG5, ABTB1, ACADM, ACE2, ADAM22, ADAMTSL5, ADRB3, AGBL4, AIPL1, ALDOB, ALK, ALPK2, ANKRD22, ANKRD36C, ARMH2, ASDURF, BDKRB1, BLK, BTC, C17orf113, C19orf67, C2orf80, CACNG3, CALHM3,
CASQ2, CCDC166, CCL27, CCL3, CD302, CD33, CDC37L1, CENPP, CFAP157, CFAP206, CFAP36, CH25H, CHIA, CIMIP4, CIROZ, CLDN22, CLDN34, CLEC18B, CLEC4D, CLEC7A, CNIH1, CNR1, CNTN6, COL18A1, COX6A2,
COX8C, COXFA4L2, CRTAC1, CRYGA, CT55, CX3CL1, CYBB, DAO, DCUN1D2, DDX39A, DGCR6, DGKA, DLL4, DNMT3B, DYTN, EFNA2, EMILIN1, ERFL, ERLN, ESYT2, ETV2, EXTL1, FABP12, FAIM2, FAM151A,
FEZF2, FLAD1, FLOT2, FMR1NB, FOXD4L5, GABRA6, GATA4, GATA6, GBP6, GCSAML, GLT6D1, GLUD2, GOLGA8T, GPR156, GREM1, GRM5, GUCY1A1, GUCY2C, GZMM, H4C14, HBE1, HLA-G, HLX, IL10, IL12A,
IL22RA1, ITGA8, KBTBD13, KDR, KIAA1755, KLK15, KRT15, LACTB2, LILRB3, LIM2, LOC124903372, LRRC32, LY96, MAMSTR, MC5R, METTL17, MME, MPV17, MYLK2, MYMK, MYO7A, NAA11, NAPB, NEUROD2, NHEJ1,
NLRP10, NLRX1, NPFF, NPIPB9, NR0B1, NUBP1, NUTM2A, OCM, OR2AJ1, OR2AT4, OR2H2, OR52E8, OSBPL2, OSGIN1, OSTN, OTOA, OXGR1, P2RY6, PADI1, PAF1, PCDHB7, PGBDF, PGLYRP4, PI16, PIK3C2G,
PKLR, PKP1, PLA2G5, PMAIP1, POLQ, POLR3D, PPIAL4H, PPP1R3A, PRDM16, PRR33, PRSS57, PTGDR2, PVRIG, RAI2, RGPD1, RHOXF2B, RNF113B, RNF187, RNF7, ROPN1B, RPL30, RSPH10B, S100A1, S100B, SBSN,
SCGN, SGPP1, SHC2, SIX2, SLC11A2, SLC17A8, SLC44A1, SLC46A2, SPAG8, SPATA31E1, SPDYE6, SPDYE8, SPINK6, SPRR2F, SRD5A2, SRPX2, SSMEM1, ST6GALNAC2, SYMPK, SYNJ1, TAF7L, TAL1, TBC1D1, TBC1D28, TEX13C,
TEX36, THNSL1, TMEM119, TMEM87B, TMIGD3, TMPPE, TNFSF4, TNNI1, TREX2, TRIM68, TRMT1L, VCX3A, VWA7, WDR87, WEE2, XCL2, XCR1, XPA, ZAR1L, ZBED8, ZNF157, ZNF284, ZNF395, ZNF475, ZNF514,
ZNF575, ZNF664-RFLNA, ZNF831, ZNF98

Silenced gene: ANKRD11
